GSK3A KD human GSE35200 sample 207
Homo sapiens, Enrichr library Gene Perturbations from GEO

Study: GSE35200
Set type: genes differentially expressed after knockdown, knockout, mutation or overexpression of the named gene
Resource: http://www.ncbi.nlm.nih.gov/geo/

Up-regulated or higher (254):
ADA2, AGAP9, AIF1, ALDH9A1, ALOX5AP, ANXA2, APOC2, ARF4, ARHGEF3, ARL6IP5, ARL8B, ARPC2, ASAH1, ATP5F1E, ATP5MJ, ATP6AP1, ATP6V0D1, ATP6V0E1, ATP6V1A, ATP6V1F, B2M, BAX, BEX1, BLCAP, BNIP3L,
C1orf54, C6orf120, CAT, CCNG1, CD53, CD63, CD70, CD74, CDC50A, CDK2AP1, CDKN1A, CEBPA, CES1, CFD, CHI3L1, CLIC1, CLSTN1, CMPK1, CMTM6, CNPY2, COX7A2L, COX7C, CREB3L2, CSTA, CSTB,
CTNNB1, CTSA, CUTA, CX3CR1, CYB5R3, DECR1, DOCK2, DYNLRB1, DYNLT1, EEF1DP1, EEF1G, EEF2, EID1, EIF1B, EIF3E, EIF3F, EIF3G, EIF3H, EIF3L, EIF4A2, ELF1, EPB41L3, ERP29, EVI2B, FAU,
FCGR1BP, FIS1, FTH1, FTH1P5, FTL, FUCA1, GABARAP, GALNT7, GAS6, GLRX, GMFG, GOLGA8A, GRN, GSN, GYG1, H2AC6, H2BC12, HADHB, HERC2P2, HEXB, HIF1A, HLA-A, HLA-B, HLA-C, HLA-DRB1,
HLA-E, HMGN3, HSD17B10, HSP90B1, ICAM3, IDH1, IGF2R, ISCU, ITGB2, ITM2B, LAMC1, LAMP1, LAPTM4A, LAPTM5, LGALS1, LGALS3, LIPA, LMO2, LMO4, LOC100129361, LPXN, LRRFIP1, LY86, LYN, LYST,
LYZ, MAN2B1, MFSD1, MGST3, MKNK2, MORF4L1, MORF4L2, MS4A3, MTCH1, MYL6, NACA, NAP1L1, NDUFA3, NDUFB1, NDUFB5, NDUFS5, NOP53, NOTCH2NLA, NPC2, NQO1, NSA2, PABPC1, PAPSS1, PARK7, PEDS1-UBE2V1,
PFDN5, PI4KAP1, PITPNC1, PPIB, PRCP, PRKAR1A, PSAP, PSMB4, PTEN, PTENP1, PTPN6, QARS, QSOX1, RAB13, RAB5IF, RAC1, RBM47, RNASE2, RNASE3, RNASE6, RNASET2, RNF139, RPL11, RPL13, RPL14P1,
RPL15, RPL18, RPL19, RPL22, RPL24, RPL27, RPL28, RPL29, RPL29P5, RPL3, RPL31, RPL32, RPL36, RPL36A, RPL3P7, RPL4, RPL7A, RPL8, RPLP1, RPS15, RPS16, RPS19, RPS20, RPS24, RPS27A,
RPS27L, RPS3A, RPS3AP5, RPS4X, RPS4XP7, RPS4Y1, RPS6, RPS7, RPS9, RTN4, S100A10, S100A4, S100A6, SAMHD1, SAMSN1, SCHIP1, SCNM1, SCPEP1, SDCBP, SEC11A, SESN1, SH3BGRL, SH3BGRL3, SMC1B, SMYD3,
SNHG14, SNHG32, SORL1, SRGN, SSR4, TALDO1, TENT5A, TIMM8B, TIMP1, TM2D3, TM9SF2, TMA7, TMSB10, TOMM7, TPP1, TRIAP1, TRIM22, TUBA1A, TXNIP, TYROBP, UBE2Q1, UQCR11, UQCRB, UTP3, VAPA,
WASHC4, WDR26, ZC3H11A, ZMAT3

Down-regulated or lower (346):
AARS1 ACTB ACTG1 ADI1 AK2 ALG5 ANP32B ANP32E ANXA4 ARF1 ASNS ASPM ASS1 ATAD2 ATF4 ATIC ATOX1 ATP5F1B ATP5MC3 ATP5PB AZU1 BAG2 BCLAF1 BIK BLM
BMI1 BUB1B BUB3 BZW1P2 C1QBP CACYBP CALM2 CAPRIN1 CASP8AP2 CBX1 CCNA2 CCNB1 CCNB2 CCNC CCNI CCT2 CCT4 CCT5 CCT6A CCZ1 CDC20 CDK1 CDK4 CDKN3 CENPU
CEP55 CERS2 CFL1 CKAP2 CKS1B CKS2 CLNS1A CLTA COX7A2 COX7B COX8A CSE1L CSNK2B CTSG CYC1 CYCS DARS1 DAZAP1 DDX1 DDX21 DDX39A DDX46 DEK DENND10 DHFR
DHX15 DKC1 DNAJC9 DNMT1 DRG1 DTL DUT EGR1 EIF1 EIF2B1 EIF2S2 EIF2S3 EIF3A EIF3B EIF4A3 EIF4EBP1 EIF4G2 EIF4H ELAVL1 ENO1 EPRS1 ERBIN ERH EXOSC8 FAM111A
FANCI FBL FBXO5 FDFT1 FDPS FEN1 FLT3 GAPDH GARS1 GGCT GHITM GINS1 GLO1 GLUL GMNN GMPS GOLGA8EP GPBP1L1 GPI GPX7 GTF3A H2AZ1 H3-3B H3P16 H3P6
H4C3 HAT1 HLTF HMGB1 HMGB1P1 HMGB2 HMGN1 HMGN2 HNRNPA1 HNRNPA1P50 HNRNPA2B1 HNRNPA3 HNRNPAB HNRNPD HNRNPDL HNRNPK HNRNPM HNRNPR HNRNPU HPRT1 HSD17B11 HSP90AA1 HSP90AB1 HSPA8 HSPA9
HSPD1 HSPE1 HSPH1 IARS1 IER2 ILF2 IMPDH2 IPO5 KARS1 KIF11 KIF14 KNTC1 KPNA2 LBR LCP1 LDHA LDHB LMNB1 LOC643287 LOC643576 LOC653972 LOC730107 LRPPRC LSM3 LYPLA1
MAD2L1 MCM2 MCM3 MCM4 MCM6 MCM7 ME2 METTL17 MIF MLH1 MRPL3 MRPS27 MSN MT1X MT2A MTHFD1 MTHFD2 MYC NASP NCAPG NCAPG2 NDUFC1 NME1 NME1-NME2 NOL11
NOL7 NONO NOP56 NPM1 NUCB2 NUCKS1 NUCLEOLIN NUP107 NUP153 NUP37 NUP43 NUSAP1 OAZ1 PAICS PCLAF PCNA PDLIM1 PGK1 PHGDH PLAC8 PLP2 PPA1 PPIA PPP1CC PPP1R14B
PRC1 PRDX1 PRDX3 PRIM1 PRKDC PRR13 PSAT1 PSMA2 PSMA3 PSMA4 PSMA6 PSMC3 PSMG1 PSMG2 PTBP1 PTGES3 PTMA PTMAP8 PTTG1 RAB8A RACGAP1 RAD21 RAD51AP1 RAN RANBP1
RBBP4 RBBP7 RBMX RBX1 RFC3 RFC4 RHOA RMI1 RNASEH2A RPA1 RPA3 RPL10A RPL36AL RPL7P52 RPL9 RPS18 RPS2 RRM1 RRM2 RSL24D1 RTN3 S100A8 SEH1L SERBP1 SHMT2
SINHCAF SLBP SLC25A5 SLC38A1 SLC38A2 SLC39A14 SLC7A5 SMC1A SMC3 SNRNP25 SNRPB SNRPE SNRPF SNRPG SOCS2 SRM SRSF1 SRSF2 SRSF3 SRSF7 SSR1 SSRP1 SUMO2 SUMO2P3 SUZ12
SYNCRIP TAF9 TARS1 TCP1 TFB2M TFDP1 TFRC TMSB4X TMX1 TOP2A TOPBP1 TPX2 TRA2B TRIM13 TRIP13 TRMT5 TSN TUBA1B TUBA1C TUBB TUBB3 TUBB4B TUBB6 TYMS U2AF1
UBA2 UBB UBE2C UBE2N UBE2S UNG UQCRH USP1 UTP6 VDAC1 VDAC2 XBP1 XPOT XRCC5 XRCC6 YARS1 YWHAH YWHAZ ZFP36 ZNF706 ZWINT
